Bicalutamide_NCI-H661
Homo sapiens, Harmonizome dataset Tahoe Therapeutics Tahoe 100M Perturbation Atlas

Bicalutamide perturbation in NCI-H661 cell line (Tahoe Therapeutics)

Set type: drug perturbation
Association: gene-drug perturbation associations by differential expression of gene following drug perturbation
Measurement: gene expression by RNA-seq

Increased expression (100):
PABPC1, CDH10, HDAC9, EEF1A1, TOP2A, RFPL4B, CFL2, CKAP5, PHIP, G2E3, PDGFC, PDE4D, H1-4, RPLP0, VAPA, MEIS2, NSD3, FIGN, MTF2, SYNE2, COG5, PCDH18, CKAP2, CCNA2, PHF21A,
KPNA2, SBNO1, BNIP3, H1-0, PJA2, SPATS2, TMEM64, TENM2, CENPF, MEMO1, HEY1, SIK3, SOX2, KCNQ5, CDC5L, GARS1, SCAF11, PPP2R5E, BUB1, EPRS1, ANXA5, PROS1, SFTPA2, PEG10, FBXO11,
ATP5F1A, ENAH, TRA2A, NOLC1, ZNF292, MKI67, RO60, GOLM2, RNF13, DST, ATL2, ZC3H11A, ANXA1, PRR11, SWAP70, NUMB, RAD21, CRTAP, NSUN6, ARPP19, GULP1, RAD23B, CENPE, PSMA6, PSAT1,
TPTE, RACGAP1, ATG5, BAZ2A, TPX2, DARS1, RAI1, VCL, ID2, SCAF4, EPC1, PPM1B, CDCA2, CSDE1, JMJD1C, HECTD4, ARL6IP1, CRISPLD1, CXADR, ZFR, CERT1, ATF7IP, HCN1, SF3B1, PDS5A

Decreased expression (100):
- COL11A1 (collagen type XI alpha 1 chain)
- TMSB10 (thymosin beta 10)
- HSP90B1 (heat shock protein 90 beta family member 1)
- HSPA5 (heat shock protein family A (Hsp70) member 5)
- CDH6 (cadherin 6)
- ADGRV1 (adhesion G protein-coupled receptor V1)
- ANKRD33B (ankyrin repeat domain 33B)
- ROBO1 (roundabout guidance receptor 1)
- VIM (vimentin)
- TSC22D2 (TSC22 domain family member 2)
- MARCKS (myristoylated alanine rich protein kinase C substrate)
- ENO1 (enolase 1)
- COL5A2 (collagen type V alpha 2 chain)
- TRIO (trio Rho guanine nucleotide exchange factor)
- BACH2 (BACH transcriptional regulator 2)
- RPL23 (ribosomal protein L23)
- MYO10 (myosin X)
- HSP90AB1 (heat shock protein 90 alpha family class B member 1)
- NPAS3 (neuronal PAS domain protein 3)
- HNRNPC (heterogeneous nuclear ribonucleoprotein C)
- RALGAPA1 (Ral GTPase activating protein catalytic subunit alpha 1)
- NDRG1 (N-myc downstream regulated 1)
- NAP1L1 (nucleosome assembly protein 1 like 1)
- HSP90AA1 (heat shock protein 90 alpha family class A member 1)
- RPS8 (ribosomal protein S8)
- BAZ1A (bromodomain adjacent to zinc finger domain 1A)
- PRRC2C (proline rich coiled-coil 2C)
- CTNNA2 (catenin alpha 2)
- BMPR1A (bone morphogenetic protein receptor type 1A)
- RPS27A (ribosomal protein S27a)
- PRELID2 (PRELI domain containing 2)
- PCDH9 (protocadherin 9)
- CADM2 (cell adhesion molecule 2)
- HMGB1 (high mobility group box 1)
- HMCN1 (hemicentin 1)
- ACTG1 (actin gamma 1)
- DYRK1A (dual specificity tyrosine phosphorylation regulated kinase 1A)
- FNDC3B (fibronectin type III domain containing 3B)
- SET (SET nuclear proto-oncogene)
- SMG1 (SMG1 nonsense mediated mRNA decay associated PI3K related kinase)
- UBC (ubiquitin C)
- PTMA (prothymosin alpha)
- KCTD16 (potassium channel tetramerization domain containing 16)
- ITGAV (integrin subunit alpha V)
- MED13L (mediator complex subunit 13L)
- RPS13 (ribosomal protein S13)
- HNRNPA1 (heterogeneous nuclear ribonucleoprotein A1)
- RPS16 (ribosomal protein S16)
- UBE2H (ubiquitin conjugating enzyme E2 H)
- JARID2 (jumonji and AT-rich interaction domain containing 2)
- THBS1 (thrombospondin 1)
- UTRN (utrophin)
- KDM3A (lysine demethylase 3A)
- CALCR (calcitonin receptor)
- RPS3 (ribosomal protein S3)
- RAPGEF2 (Rap guanine nucleotide exchange factor 2)
- CDH4 (cadherin 4)
- ACTN4 (actinin alpha 4)
- SIPA1L3 (signal induced proliferation associated 1 like 3)
- LOC112694756 (uncharaterized LOC112694756)
- TBL1X (transducin beta like 1 X-linked)
- FAF1 (Fas associated factor 1)
- GBE1 (1,4-alpha-glucan branching enzyme 1)
- GPC3 (glypican 3)
- DSCAM (DS cell adhesion molecule)
- HS6ST2 (heparan sulfate 6-O-sulfotransferase 2)
- S100A10 (S100 calcium binding protein A10)
- RPLP2 (ribosomal protein lateral stalk subunit P2)
- BRWD1 (bromodomain and WD repeat domain containing 1)
- RAD51B (RAD51 paralog B)
- PKM (pyruvate kinase M1/2)
- TJP1 (tight junction protein 1)
- USP53 (ubiquitin specific peptidase 53)
- FLNB (filamin B)
- PCDH7 (protocadherin 7)
- RAB30 (RAB30, member RAS oncogene family)
- RPL5 (ribosomal protein L5)
- NCOR2 (nuclear receptor corepressor 2)
- IGF1R (insulin like growth factor 1 receptor)
- MAP3K2 (mitogen-activated protein kinase kinase kinase 2)
- PGK1 (phosphoglycerate kinase 1)
- CAMKMT (calmodulin-lysine N-methyltransferase)
- DYNC1H1 (dynein cytoplasmic 1 heavy chain 1)
- EIF4A1 (eukaryotic translation initiation factor 4A1)
- ARID2 (AT-rich interaction domain 2)
- TOP1 (DNA topoisomerase I)
- GNB1 (G protein subunit beta 1)
- SLIT2 (slit guidance ligand 2)
- DENND1A (DENN domain containing 1A)
- CSNK1A1 (casein kinase 1 alpha 1)
- NUFIP2 (nuclear FMR1 interacting protein 2)
- LDHA (lactate dehydrogenase A)
- RBM39 (RNA binding motif protein 39)
- GLI3 (GLI family zinc finger 3)
- DNAJC3 (DnaJ heat shock protein family (Hsp40) member C3)
- GSPT1 (G1 to S phase transition 1)
- LMNA (lamin A/C)
- RBFOX2 (RNA binding fox-1 homolog 2)
- CSMD3 (CUB and Sushi multiple domains 3)
- ADGRL1 (adhesion G protein-coupled receptor L1)
